LJP006 SKBR3 24H-OSI-027-0.37
Homo sapiens, Enrichr library LINCS L1000 Chem Pert

Set type: genes differentially expressed after treatment with a drug or compound
Resource: https://clue.io/

Up-regulated or higher (106):
- ALDH1A2 (aldehyde dehydrogenase 1 family member A2)
- AMIGO2 (adhesion molecule with Ig like domain 2)
- ANXA3 (annexin A3)
- ATP5MC2 (ATP synthase membrane subunit c locus 2)
- CCNG1 (cyclin G1)
- CD55 (CD55 molecule (Cromer blood group))
- CDK7 (cyclin dependent kinase 7)
- CDKN1B (cyclin dependent kinase inhibitor 1B)
- CDKN1C (cyclin dependent kinase inhibitor 1C)
- CEACAM5 (CEA cell adhesion molecule 5)
- CEACAM6 (CEA cell adhesion molecule 6)
- CIRBP (cold inducible RNA binding protein)
- CRBN (cereblon)
- CRISP3 (cysteine rich secretory protein 3)
- CYTH1 (cytohesin 1)
- DENND1B (DENN domain containing 1B)
- DEPTOR (DEP domain containing MTOR interacting protein)
- DHRS3 (dehydrogenase/reductase 3)
- DLK1 (delta like non-canonical Notch ligand 1)
- DNAJB2 (DnaJ heat shock protein family (Hsp40) member B2)
- DSG2 (desmoglein 2)
- EDF1 (endothelial differentiation related factor 1)
- EEF1A2 (eukaryotic translation elongation factor 1 alpha 2)
- EFNA1 (ephrin A1)
- EIF2S3 (eukaryotic translation initiation factor 2 subunit gamma)
- EIF3D (eukaryotic translation initiation factor 3 subunit D)
- ELF3 (E74 like ETS transcription factor 3)
- ERAP2 (endoplasmic reticulum aminopeptidase 2)
- FABP4 (fatty acid binding protein 4)
- FOXO3 (forkhead box O3)
- FXYD3 (FXYD domain containing ion transport regulator 3)
- GALC (galactosylceramidase)
- GCC2 (GRIP and coiled-coil domain containing 2)
- GDF15 (growth differentiation factor 15)
- GLRX (glutaredoxin)
- GOLGB1 (golgin B1)
- GSN (gelsolin)
- H2BC5 (H2B clustered histone 5)
- HBP1 (HMG-box transcription factor 1)
- HNRNPA1 (heterogeneous nuclear ribonucleoprotein A1)
- HSD11B2 (hydroxysteroid 11-beta dehydrogenase 2)
- IFI27 (interferon alpha inducible protein 27)
- IFITM1 (interferon induced transmembrane protein 1)
- IFITM3 (interferon induced transmembrane protein 3)
- IGBP1 (immunoglobulin binding protein 1)
- ISG15 (ISG15 ubiquitin like modifier)
- ISG20 (interferon stimulated exonuclease gene 20)
- ITGA6 (integrin subunit alpha 6)
- KAT6B (lysine acetyltransferase 6B)
- KLF6 (KLF transcription factor 6)
- KRT18 (keratin 18)
- KRT19 (keratin 19)
- LAMP2 (lysosome associated membrane protein 2)
- LGALS1 (galectin 1)
- LGALS3BP (galectin 3 binding protein)
- LOX (lysyl oxidase)
- LY75 (lymphocyte antigen 75)
- MAFF (MAF bZIP transcription factor F)
- MAN1A1 (mannosidase alpha class 1A member 1)
- MAN2A1 (mannosidase alpha class 2A member 1)
- MLPH (melanophilin)
- MVP (major vault protein)
- MYOF (myoferlin)
- NAP1L1 (nucleosome assembly protein 1 like 1)
- NDRG1 (N-myc downstream regulated 1)
- NET1 (neuroepithelial cell transforming 1)
- NFATC3 (nuclear factor of activated T cells 3)
- NIBAN1 (niban apoptosis regulator 1)
- NQO1 (NAD(P)H quinone dehydrogenase 1)
- NR4A2 (nuclear receptor subfamily 4 group A member 2)
- P2RX5 (purinergic receptor P2X 5)
- PACSIN3 (protein kinase C and casein kinase substrate in neurons 3)
- PLCB1 (phospholipase C beta 1)
- PLEKHA5 (pleckstrin homology domain containing A5)
- PLPP2 (phospholipid phosphatase 2)
- POLR1D (RNA polymerase I and III subunit D)
- PRAME (PRAME nuclear receptor transcriptional regulator)
- PRKCH (protein kinase C eta)
- PRSS8 (serine protease 8)
- PTX3 (pentraxin 3)
- RAB3GAP2 (RAB3 GTPase activating non-catalytic protein subunit 2)
- REEP5 (receptor accessory protein 5)
- REL (REL proto-oncogene, NF-kB subunit)
- RPL36 (ribosomal protein L36)
- S100P (S100 calcium binding protein P)
- SCGB1D2 (secretoglobin family 1D member 2)
- SCGB2A1 (secretoglobin family 2A member 1)
- SH3BP4 (SH3 domain binding protein 4)
- SH3YL1 (SH3 and SYLF domain containing 1)
- SLC38A1 (solute carrier family 38 member 1)
- SMYD2 (SET and MYND domain containing 2)
- SP140L (SP140 like nuclear body protein)
- SPAG4 (sperm associated antigen 4)
- SPDEF (SAM pointed domain containing ETS transcription factor)
- SRGN (serglycin)
- TACSTD2 (tumor associated calcium signal transducer 2)
- TBXA2R (thromboxane A2 receptor)
- TCF7L2 (transcription factor 7 like 2)
- TMC5 (transmembrane channel like 5)
- TMEM87A (transmembrane protein 87A)
- TRD (T cell receptor delta locus)
- TRDV3 (T cell receptor delta variable 3)
- TSPAN1 (tetraspanin 1)
- TXNIP (thioredoxin interacting protein)
- VIM (vimentin)
- ZNF277 (zinc finger protein 277)

Down-regulated or lower (81):
- AKR1B10 (aldo-keto reductase family 1 member B10)
- ALDH1A1 (aldehyde dehydrogenase 1 family member A1)
- ALDH2 (aldehyde dehydrogenase 2 family member)
- AQP1 (aquaporin 1 (Colton blood group))
- AURKA (aurora kinase A)
- BIRC5 (baculoviral IAP repeat containing 5)
- C3 (complement C3)
- CCNA2 (cyclin A2)
- CDC20 (cell division cycle 20)
- CDC25A (cell division cycle 25A)
- CDC42 (cell division cycle 42)
- CDK1 (cyclin dependent kinase 1)
- CDKN3 (cyclin dependent kinase inhibitor 3)
- CENPA (centromere protein A)
- CKS2 (CDC28 protein kinase regulatory subunit 2)
- CLU (clusterin)
- CNN3 (calponin 3)
- CSTA (cystatin A)
- CYB5A (cytochrome b5 type A)
- CYP1B1 (cytochrome P450 family 1 subfamily B member 1)
- DCK (deoxycytidine kinase)
- DDIT4 (DNA damage inducible transcript 4)
- DHCR24 (24-dehydrocholesterol reductase)
- DLGAP5 (DLG associated protein 5)
- EREG (epiregulin)
- GINS1 (GINS complex subunit 1)
- GPX3 (glutathione peroxidase 3)
- HIGD1A (HIG1 hypoxia inducible domain family member 1A)
- HMGB3 (high mobility group box 3)
- HMGCS1 (3-hydroxy-3-methylglutaryl-CoA synthase 1)
- HSPA14 (heat shock protein family A (Hsp70) member 14)
- IFRD2 (interferon related developmental regulator 2)
- IGFBP5 (insulin like growth factor binding protein 5)
- IRF8 (interferon regulatory factor 8)
- KIF20A (kinesin family member 20A)
- KPNA2 (karyopherin subunit alpha 2)
- KRT5 (keratin 5)
- LAPTM5 (lysosomal protein transmembrane 5)
- LAT2 (linker for activation of T cells family member 2)
- LRRC59 (leucine rich repeat containing 59)
- LY86 (lymphocyte antigen 86)
- MAFB (MAF bZIP transcription factor B)
- MARS1 (methionyl-tRNA synthetase 1)
- MCM10 (minichromosome maintenance 10 replication initiation factor)
- MSMO1 (methylsterol monooxygenase 1)
- MYBL2 (MYB proto-oncogene like 2)
- MYCBP (MYC binding protein)
- NAT1 (N-acetyltransferase 1)
- NDUFS8 (NADH:ubiquinone oxidoreductase core subunit S8)
- NLRP2 (NLR family pyrin domain containing 2)
- NPTX2 (neuronal pentraxin 2)
- NUSAP1 (nucleolar and spindle associated protein 1)
- PARP2 (poly(ADP-ribose) polymerase 2)
- PBK (PDZ binding kinase)
- PCCB (propionyl-CoA carboxylase subunit beta)
- PHGDH (phosphoglycerate dehydrogenase)
- PI3 (peptidase inhibitor 3)
- PLA2G2A (phospholipase A2 group IIA)
- PNP (purine nucleoside phosphorylase)
- PPIC (peptidylprolyl isomerase C)
- PRAF2 (PRA1 domain family member 2)
- PSMD2 (proteasome 26S subunit ubiquitin receptor, non-ATPase 2)
- PTTG1 (PTTG1 regulator of sister chromatid separation, securin)
- RARRES1 (retinoic acid receptor responder 1)
- RGCC (regulator of cell cycle)
- RRM2 (ribonucleotide reductase regulatory subunit M2)
- SCD (stearoyl-CoA desaturase)
- SORBS1 (sorbin and SH3 domain containing 1)
- SOX11 (SRY-box transcription factor 11)
- SRM (spermidine synthase)
- SUB1 (SUB1 regulator of transcription)
- TCL1A (TCL1 family AKT coactivator A)
- TNC (tenascin C)
- TRAPPC3 (trafficking protein particle complex subunit 3)
- TSPYL5 (TSPY like 5)
- UBE2S (ubiquitin conjugating enzyme E2 S)
- UCHL1 (ubiquitin C-terminal hydrolase L1)
- VCAM1 (vascular cell adhesion molecule 1)
- VRK1 (VRK serine/threonine kinase 1)
- ZBTB18 (zinc finger and BTB domain containing 18)
- ZWINT (ZW10 interacting kinetochore protein)
